CPC008 A549 6H-ncgc00182609-01-10.0
Homo sapiens, Enrichr library LINCS L1000 Chem Pert

Set type: genes differentially expressed after treatment with a drug or compound
Resource: https://clue.io/

Up-regulated or higher (202):
ABCA5, HMBS, CASP1, GULP1, PPP2R5D, C2orf72, DDB2, ENDOU, LONP2, CERS4, ITGB4, UBE2C, CNOT1, ATP1B2, PRCP, DNAH3, BCL10, ATP6V1F, KRIT1, AAGAB, HSPH1, PGRMC1, EMCN, ARID1A, ATXN7L1,
CAPG, APBA3, IMPG1, HADH, EI24, KIF1B, APOE, LPCAT4, KIF18B, P4HA2, ATP6V0A1, TG, AGRN, APRT, GPC5, RENBP, LAMB4, RREB1, ATAD2, ARHGAP11A, RAD50, BCKDHB, CXCL2, ACAA2, ATXN10,
NPRL3, BEND5, CD44, MAPKBP1, AURKA, ATF4, FLAD1, B4GALT4, TCF12, SLC26A1, APOA1, EFR3B, ALPG, CTRB2, KLHDC8A, IFT81, AOX1, IL12A, FKBP1A, ABI2, CDH6, EBF2, ODR4, ZNF821, RNH1,
MOG, HLTF, DRD1, LASP1, DNAJC22, TCF7, ITSN1, ADGRV1, DNASE2, RASGRP2, GP9, BCKDK, KCNN2, RPL23AP7, ARMC6, GFAP, HUNK, CLCNKB, ATP2B3, CLDN7, ID3, IQGAP1, PDLIM4, CLIC4, PREPL,
ATOSB, PYY, LRCH1, FBXL12, LYST, KCND3, YME1L1, ZNF355P, ITGA2B, SMARCA4, FBLN1, TMT1A, LEPR, NR4A3, PTPRC, ZNF148, CCDC59, SPAG7, DKFZP434A062, LHCGR, CD24, NFE2L2, HEATR1, AKTIP, CCDC91,
CCDC7, NR0B1, ACTG1, KRT4, RETREG2, SHTN1, ETF1, CLEC10A, EIF3A, ACOX1, ITGB6, KIR3DL1, NOL3, CALU, NR0B2, H2BC4, LILRB3, CYSLTR2, ERG, DCAF11, IFI44L, DMAC2, MAPK14, JUN, CNOT8,
TFDP2, IER3IP1, NALF2, NTRK3, PAF1, CYP2E1, ITGB5, LDOC1, KCNJ12, ATP2A3, ITGA2, ST8SIA3, RASGRF1, CASP10, FN1, DLEC1, CNOT3, LOC100287387, C2orf68, TM4SF1, HEXB, P2RY13, NRCAM, HLF, NOX1,
C11orf71, CALY, IL16, ITGB3, TGM2, ERAL1, CLCN4, KRT19P2, ADRA1A, OPRM1, GNL3L, CEP76, CD80, API5, ATP9A, DNAH6, IDUA, PITPNM1, IDS, ZSWIM8, AGO2, COL4A3, EPB41L3, ATXN2L, NRXN2,
TEDC2, OGFRL1

Down-regulated or lower (135):
- ACOX1 (acyl-CoA oxidase 1)
- ADIPOR2 (adiponectin receptor 2)
- ADORA1 (adenosine A1 receptor)
- ADSL (adenylosuccinate lyase)
- AGPAT3 (1-acylglycerol-3-phosphate O-acyltransferase 3)
- AGPAT4 (1-acylglycerol-3-phosphate O-acyltransferase 4)
- ALCAM (activated leukocyte cell adhesion molecule)
- ALX1 (ALX homeobox 1)
- AMBN (ameloblastin)
- ANKRD10 (ankyrin repeat domain 10)
- APLP2 (amyloid beta precursor like protein 2)
- APOBEC3G (apolipoprotein B mRNA editing enzyme catalytic subunit 3G)
- APP (amyloid beta precursor protein)
- ARF1 (ARF GTPase 1)
- ATP2C1 (ATPase secretory pathway Ca2+ transporting 1)
- AURKB (aurora kinase B)
- BACH1 (BTB domain and CNC homolog 1)
- BAMBI (BMP and activin membrane bound inhibitor)
- BCAM (basal cell adhesion molecule (Lutheran blood group))
- BRD4 (bromodomain containing 4)
- CA14 (carbonic anhydrase 14)
- CALM1 (calmodulin 1)
- CAMKK2 (calcium/calmodulin dependent protein kinase kinase 2)
- CAMSAP2 (calmodulin regulated spectrin associated protein family member 2)
- CASP3 (caspase 3)
- CCDC28B (coiled-coil domain containing 28B)
- CCDC33 (coiled-coil domain containing 33)
- CCDC40 (coiled-coil domain 40 molecular ruler complex subunit)
- CCL23 (C-C motif chemokine ligand 23)
- CCR2 (C-C motif chemokine receptor 2)
- CDC37 (cell division cycle 37, HSP90 cochaperone)
- CDH17 (cadherin 17)
- CEP164 (centrosomal protein 164)
- CEP83 (centrosomal protein 83)
- CHD3 (chromodomain helicase DNA binding protein 3)
- CHRNG (cholinergic receptor nicotinic gamma subunit)
- CLCN3 (Cl-/H+ antiporter 3)
- COG4 (component of oligomeric golgi complex 4)
- COPS7A (COP9 signalosome subunit 7A)
- CREB1 (cAMP responsive element binding protein 1)
- CRHR1 (corticotropin releasing hormone receptor 1)
- CRIM1 (cysteine rich transmembrane BMP regulator 1)
- CROCC (ciliary rootlet coiled-coil, rootletin)
- CSF2RA (colony stimulating factor 2 receptor subunit alpha)
- CTR9 (CTR9 component of Paf1/RNA polymerase II complex)
- CTRL (chymotrypsin like)
- CX3CL1 (C-X3-C motif chemokine ligand 1)
- CX3CR1 (C-X3-C motif chemokine receptor 1)
- CXCR3 (C-X-C motif chemokine receptor 3)
- CXCR4 (C-X-C motif chemokine receptor 4)
- DARS1 (aspartyl-tRNA synthetase 1)
- DBH (dopamine beta-hydroxylase)
- DCAF8 (DDB1 and CUL4 associated factor 8)
- DCP1A (decapping mRNA 1A)
- DDAH2 (DDAH family member 2, ADMA-independent)
- DDR1 (discoidin domain receptor tyrosine kinase 1)
- DDX3X (DEAD-box helicase 3 X-linked)
- DDX41 (DEAD-box helicase 41)
- DGKA (diacylglycerol kinase alpha)
- DHRS3 (dehydrogenase/reductase 3)
- DLG5 (discs large MAGUK scaffold protein 5)
- DMAC2L (distal membrane arm assembly component 2 like)
- DMXL2 (Dmx like 2)
- DNAH9 (dynein axonemal heavy chain 9)
- DNAI1 (dynein axonemal intermediate chain 1)
- DNM1 (dynamin 1)
- DSP (desmoplakin)
- DUSP1 (dual specificity phosphatase 1)
- EAPP (E2F associated phosphoprotein)
- EDNRB (endothelin receptor type B)
- EGFR (epidermal growth factor receptor)
- EIF4EBP1 (eukaryotic translation initiation factor 4E binding protein 1)
- ELK4 (ETS transcription factor ELK4)
- ESRRG (estrogen related receptor gamma)
- EXOG (exo/endonuclease G)
- FAM13A (family with sequence similarity 13 member A)
- FBXO9 (F-box protein 9)
- FFAR2 (free fatty acid receptor 2)
- FHL1 (four and a half LIM domains 1)
- FLOT1 (flotillin 1)
- FOXF1 (forkhead box F1)
- FOXO4 (forkhead box O4)
- FUT7 (fucosyltransferase 7)
- G3BP1 (G3BP stress granule assembly factor 1)
- GADD45A (growth arrest and DNA damage inducible alpha)
- GAP43 (growth associated protein 43)
- GRIK5 (glutamate ionotropic receptor kainate type subunit 5)
- GRM1 (glutamate metabotropic receptor 1)
- H3C8 (H3 clustered histone 8)
- HDGFL3 (HDGF like 3)
- HERC6 (HECT and RLD domain containing E3 ubiquitin protein ligase family member 6)
- HFE (homeostatic iron regulator)
- HGSNAT (heparan-alpha-glucosaminide N-acetyltransferase)
- HHLA1 (HHLA1 neighbor of OC90)
- HIVEP2 (HIVEP zinc finger 2)
- HLA-B (major histocompatibility complex, class I, B)
- HSF1 (heat shock transcription factor 1)
- ICAM3 (intercellular adhesion molecule 3)
- IL4R (interleukin 4 receptor)
- INPP1 (inositol polyphosphate-1-phosphatase)
- INPP5D (inositol polyphosphate-5-phosphatase D)
- IPO13 (importin 13)
- JADE2 (jade family PHD finger 2)
- KAT7 (lysine acetyltransferase 7)
- KDELR2 (KDEL endoplasmic reticulum protein retention receptor 2)
- KIF15 (kinesin family member 15)
- MYO10 (myosin X)
- NIT1 (nitrilase 1)
- NRAS (NRAS proto-oncogene, GTPase)
- NUSAP1 (nucleolar and spindle associated protein 1)
- OSGIN1 (oxidative stress induced growth inhibitor 1)
- PCM1 (pericentriolar material 1)
- PHKG2 (phosphorylase kinase catalytic subunit gamma 2)
- PLEKHH3 (pleckstrin homology, MyTH4 and FERM domain containing H3)
- PLSCR3 (phospholipid scramblase 3)
- POLD4 (DNA polymerase delta 4, accessory subunit)
- PPP1R17 (protein phosphatase 1 regulatory subunit 17)
- PPP1R7 (protein phosphatase 1 regulatory subunit 7)
- PRKAR1A (protein kinase cAMP-dependent type I regulatory subunit alpha)
- PRY (PTPN13 like Y-linked)
- PSMA7 (proteasome 20S subunit alpha 7)
- PSME2 (proteasome activator subunit 2)
- PTPN13 (protein tyrosine phosphatase non-receptor type 13)
- RAB13 (RAB13, member RAS oncogene family)
- RHOV (ras homolog family member V)
- SDHB (succinate dehydrogenase complex iron sulfur subunit B)
- SF1 (splicing factor 1)
- SPEN (spen family transcriptional repressor)
- SPOCK3 (SPARC (osteonectin), cwcv and kazal like domains proteoglycan 3)
- SPR (sepiapterin reductase)
- TAOK2 (TAO kinase 2)
- TCF3 (transcription factor 3)
- UBR5 (ubiquitin protein ligase E3 component n-recognin 5)
- YWHAQ (tyrosine 3-monooxygenase/tryptophan 5-monooxygenase activation protein theta)
- ZSCAN9 (zinc finger and SCAN domain containing 9)
